Set: Pyruvate Carrier Uk5099 Abl GSE114708 1
Species: Homo sapiens
Database: Enrichr library RNAseq Automatic GEO Signatures Human
Study: GSE114708
Set type: genes differentially expressed between conditions of a GEO RNA-seq study

Up-regulated or higher (250):
AARS1 AC138969.4 ACACB ACSL1 ADM2 AKNA ALAS1 ALDH1L2 ALPK1 ANKFN1 ANKRD11 ARHGEF2 ARRDC3 ASNS ASNSP1 ATF3 ATF4 ATF5 ATF6 ATXN1 BCAT1 BCL11B BEST1 BEX2 BICDL2
BLTP3A BMERB1 BRAF CALCOCO2 CARS1 CBS CBX4 CCDC71L CCPG1 CD55 CDKN1A CEBPB CEBPG CEMIP2 CEP164 CFAP107 CH17-5A7.1 CHAC1 CHD2 CIRBP CLDN7 CLGN CLIC4 COL16A1 COLGALT2
COXFA4L2 CTH DDIT3 DDIT4 DHRS2 DMGDH DNAH10 DNASE2 EFCC1 EIF1 EIF4EBP1 EPRS1 ERMAP ERN1 ESRP1 FAM167A FAM27E3 FAM43A FBXO42 FER1L6 FIBIN FTH1 FUT1 FYRD1 GABARAPL1
GADD45A GARS1 GCLC GCLM GDF15 GOT1 GPCPD1 GPT2 GPX8 GRPEL2 GTPBP2 HAX1 HERPUD1 HRK HSPA13 HSPA5 HYOU1 IARS1 ID4 IFIT2 IFRD1 IGFBP3 INHBA JDP2 KCTD15
KDM4A KIAA0232 KLHDC7B LARP6 LDLR LONP1 LRRC31 LRRC8D MAFG MAP1B MAP1LC3B MAP3K10 MAPK6 MARS1 MCFD2 ME1 MFAP3L MIA2 MICALL1 MID1IP1 MMAB MOCOS MORN4 MTHFD1L MTHFD2
MUS81 NBR2 NFE2L1 NFIL3 NIBAN1 NPIPA1 NPIPA7 NRF1 NUPR1 OBSCN OGT OSBPL6 OSGIN1 PABPC1L PACSIN2 PANK4 PCK2 PCLO PER2 PGPEP1 PHGDH PHYKPL PKD1 PKD1P6 PLAC1
PLAGL2 PLEKHA6 PLXDC2 PMAIP1 PPM1M PRNP PSAT1 PSPH PTPDC1 PYCR1 PYROXD1 RAB39B RAB43 RBCK1 RCC2 RCN1 RHBDD1 RNF187 RNF41 ROCK1P1 RORC RP11-1212A22.1 RP11-1212A22.4 RP11-958N24.1 RPS6KA2
RSL24D1 S100P SARM1 SARS1 SDSL SEC24D SEL1L SEL1L3 SELENBP1 SEPHS2 SERPINB8 SESN2 SHMT2 SIAH1 SIPA1L2 SLC16A1 SLC1A4 SLC1A5 SLC25A36 SLC31A1 SLC38A1 SLC38A2 SLC39A14 SLC3A2 SLC43A2
SLC48A1 SLC6A20 SLC6A9 SLC7A1 SLC7A11 SLC7A5 SMAD9 SQSTM1 SRXN1 STC2 STK40 STYXL2 SVIL TCP11L1 TEF TES TGM1 THBS1 TMEM154 TMEM267 TNFRSF10B TPPP TRIB3 TRIM16 TRIM56
TSC22D3 TSPYL2 TTC39B TTLL1 TUBE1 TULP3 TWF2 ULBP1 UNC5B VEGFA WARS1 WIPI1 XBP1 XPC XPOT YARS1 ZBED3 ZBTB21 ZFAND1 ZFAND2A ZFAND3 ZNF419 ZNF44 ZNF441 ZNF674

Down-regulated or lower (250):
ACKR3, ACP3, ACTB, ACTG1, AIDA, AK4, ALDOA, ALYREF, AMACR, AMOTL1, ANKRD37, APLN, ARHGDIA, ARHGEF26, ARLN, ARRB1, ARRDC4, ASF1B, ATAD5, ATP12A, BARD1, BNIP3, BNIP3L, BRCC3, BRIX1,
BROX, C1orf116, C4orf46, CAPN13, CCAR1, CCDC138, CCDC80, CCND1, CCNE2, CDC25A, CDCA7, CDK2, CEBPA, CENPU, CHAF1B, CHEK1, CHML, CLSPN, CPSF6, CPT1A, CSE1L, CTSH, CYP2J2, DARS1, DCAF6,
DDIAS, DDX39A, DDX46, DEFB132, DEGS1, DEPTOR, DHX15, DHX9, DIAPH1, DIPK1A, DNA2, DNAJC9, DOP1B, DSCC1, DSP, DTL, E2F8, EFNA3, EFNA5, EGLN1, EGLN3, EIF1B, ENO1, EPOP, ERCC6L,
ESCO2, EXO1, FAM111B, FAM47E-STBD1, FASTKD1, FASTKD5, FEN1, FIGNL1, FIRRM, FUBP1, FUS, FUT8, GASK1B, GEMIN4, GINS1, GINS2, GLMN, GNL2, GPATCH4, GPI, GPR63, GTF2H2, HDAC1, HDGF, HELLS,
HK2, HMGCS2, HMGN2P46, HNRNPF, HNRNPM, HNRNPU, HOXA10, HOXB13, HSBP1L1, IGF1R, IL1RN, IMPA1, INTS8, IQGAP2, KLF10, KLF11, KNOP1, LAD1, LDHA, LIMS1, LMNB1, LRRC45, LRRN1, LYAR, LYPD6,
MAFB, MAP1A, MARCKSL1, MARS2, MCCC2, MCM10, MCM2, MCM3, MCM4, MCM5, MCM6, MCM7, MRE11, MSH6, MTARC1, MTHFD1, MTUS1, MYB, MYO1B, MYO6, NAA15, NAPEPLD, NARF, NASP, NCAPD3,
NCEH1, NDP, NDRG1, NDUFAF4, NEDD4L, NEDD9, NET1, NKX3-1, NOL11, NOP56, NOP58, NOX5, NPR3, NR2F2, NREP, NUP205, NUP85, NUP93, NVL, OR51E1, ORC1, P4HA1, PA2G4, PALM2AKAP2, PALMD,
PARP1, PCLAF, PDZD2, PFKFB3, PFKP, PGAM1, PIK3AP1, PITX1, PKM, PKN2, PLCH1, POFUT4, POLA2, PPFIA4, PPIF, PPP1R3B, PREX1, PRKDC, PRLR, PRORP, PRR15L, PTBP1, PTPRR, RAI14, RALB,
RASL11A, RBM12, RBMXL1, RNF34, RRM1, RRM2, RRP1B, RRS1, SELENOP, SERBP1, SERINC5, SFPQ, SLC10A5, SLC19A1, SLC25A10, SLC29A1, SLC36A1, SORD, SRSF1, SRSF2, STC1, STEAP3, STON1, SULT2B1, SUV39H2,
TAGLN2, TCOF1, TENT5C, TIMELESS, TMBIM1, TMEM97, TMPRSS2, TUBA4A, TUBB, TUBG1, TXNIP, UBE2G2, UHRF1, UNG, UTP15, UTP20, VAV3, WDHD1, XRCC2, XRCC5, YWHAH, ZNF367, ZNF395, ZWILCH, ZWINT
